Organism: Homo sapiens
Source: CM4AI KOLF21J CRISPRi Gene Perturbation Atlas, Harmonizome

Up-regulated genes (264):
AAR2, ACKR1, ADAM11, ADAM29, ADAMDEC1, ADGB, ADGRF1, ADGRG1, AKAP3, ALDH3B1, ALLC, ANXA10, APLN, APOF, AQP1, ARFGAP3, ARHGAP20, ATXN7, AVPR1B, B4GALNT2, BATF2, BCL2A1, BCL2L14, BGN, BSND,
BTBD16, BTG4, C17orf100, C17orf114, C1orf146, C3orf80, CALR3, CATSPER3, CCDC187, CCDC74B, CD27, CD53, CDK20, CFAP119, CFAP52, CFHR4, CGB2, CHAD, CHI3L1, CHRM4, CHST14, CLEC7A, COPZ2, CORO6, COXFA4L2,
CPLX1, CRHBP, CRNKL1, CRY1, CSAG3, CSNK2A3, CTXN3, CUL4A, DAW1, DDX4, DENND4A, DIO3, DMTN, DNAJB13, DNAJB7, DYDC1, EPC2, EXOC1L, EXOC3, F13A1, F2, F5, FAM161B, FAM76A, FAM9B,
FANCD2, FBXO25, FCGBP, FCN3, FETUB, FGFBP2, FNDC7, GABRA6, GARIN2, GATA6, GBP3, GBX1, GK5, GLIPR1, GLYATL1B, GP1BB, GPAT3, GPHB5, GREM1, GREP1, GRIN3B, GRM6, GSG1, HCN1, HES1,
HES4, HLX, HMX1, HNRNPA1L2, HPS4, HSD17B1, IBSP, IL16, INCA1, ITGA5, KANK1, KCNH1, KCNH3, KCNH4, KCNV1, KCTD20, KIAA1217, KLK7, LCN12, LGALS9, LIMS3, LKAAEAR1, LOC112694756, LRRC26, LRRK2,
LRRN4CL, LRTM3, LY6G6D, LY96, LYL1, MAB21L3, MADD, MAFA, MAGIX, MATCAP2, MEOX2, MEX3D, MIOS, MLLT1, MOS, MRPL55, MSANTD5, MT1G, MTFR1, MYBPHL, MYH13, NAALAD2, NACAD, NDNF, NFKBID,
NIPSNAP3B, NOD2, NPIPB9, NPTN, NR4A3, NWD1, OR11A1, OR2AG1, OR2AT4, OXT, P2RX1, P2RY13, PABPC1L2B, PAIP2B, PAQR9, PARVG, PAX5, PCDH20, PCDHA2, PDCD6IP, PECAM1, PENK, PGM1, PHF3, PICALM,
PKMYT1, PLA2G10, PLA2G5, PLAAT2, PLCZ1, PLEKHG7, PLK5, PNCK, PNLIPRP1, PNLIPRP2, PPFIA3, PPP1R14C, PRB1, PREX2, PRMT2IP, PRRT1, PSEN1, PTGS2, PTK6, PTP4A1, RAB27B, RAB35, RASA4, RBM41, RNF180,
RPL26L1, RSPO1, RSPO3, S1PR2, SAG, SCARA5, SERPINA10, SERTM2, SETD9, SGK2, SLC16A13, SLC49A3, SLC6A13, SMAD2, SMIM41, SNX31, SP7, SPAG8, SPATA18, SPATA9, SPEF1, SPINK14, SPMIP10, SRSF8, STMND1,
SUN3, SUSD2, TBC1D26, TBX6, TCERG1L, TGM6, TIGD3, TIMP4, TMEM132D, TMEM190, TMEM255A, TMPPE, TMPRSS11F, TPBGL, TPP2, TPTE, TRPV6, TSPAN10, TSPO2, TTC1, UBE2L5, UBE3C, UBQLNL, UGT1A8, UGT2B7,
ULBP3, USP17L7, VWA3A, WNT16, WT1, YY2, ZFPL1, ZGLP1, ZIC4, ZNF765, ZNF835, ZPLD1, ZSWIM9, ZYX

Silenced gene: ANKRD34B
